# CPC006 HT29 6H-gw 843682x-10.0

Organism: Homo sapiens
Source: Enrichr library LINCS L1000 Chem Pert
Set type: genes differentially expressed after treatment with a drug or compound
Resource: https://clue.io/

Up-regulated or higher (7):
- CTNNAL1 (catenin alpha like 1)
- DDX3X (DEAD-box helicase 3 X-linked)
- EBLN2 (endogenous Bornavirus like nucleoprotein 2)
- ELAC2 (elaC ribonuclease Z 2)
- H3C8 (H3 clustered histone 8)
- HAX1 (HCLS1 associated protein X-1)
- PPCDC (phosphopantothenoylcysteine decarboxylase)

Down-regulated or lower (13):
KRIT1 ACOX1 NPAS2 KAZN CCDC33 ADAMTS7 ASAP2 AVEN DCP1A DAXX ATP6V0A1 CCDC40 NPR2
